# CALPAIN INHIBITOR II

Organism: Homo sapiens
Source: PTMsigDB
Category: sites that change under a drug in P100 assays

Proteins with sites that go up (79):
- ACACA (acetyl-CoA carboxylase alpha): S80 up
- AJM1 (apical junction component 1 homolog): S109 up
- AKAP12 (A-kinase anchoring protein 12): S1328 up
- ANAPC1 (anaphase promoting complex subunit 1): S688 up
- ARHGEF12 (Rho guanine nucleotide exchange factor 12): T736 up
- ATG9A (autophagy related 9A): S761 up
- BAD (BCL2 associated agonist of cell death): S99 up
- CCDC8 (coiled-coil domain containing 8 subunit of 3M complex): S142 up
- CCDC86 (coiled-coil domain containing 86): S69 up
- CCNYL1 (cyclin Y like 1): S344 up
- CD2AP (CD2 associated protein): S458 up
- CDC42BPB (CDC42 binding protein kinase beta): S1690 up
- CEP128 (centrosomal protein 128): S1008 up
- CEP131 (centrosomal protein 131): S78 up
- CEP170 (centrosomal protein 170): S359 up
- CFL1 (cofilin 1): S3 up
- CHAMP1 (chromosome alignment maintaining phosphoprotein 1): S214 up
- COPB2 (coat protein complex I subunit beta 2): S859 up
- CPEB2 (cytoplasmic polyadenylation element binding protein 2): S89 up
- CRTC2 (CREB regulated transcription coactivator 2): S613 up
- CTTN (cortactin): T401 up
- DDX20 (DEAD-box helicase 20): S743 up
- DDX46 (DEAD-box helicase 46): S804 up
- DNPH1 (2'-deoxynucleoside 5'-phosphate N-hydrolase 1): S12 up
- EEF2 (eukaryotic translation elongation factor 2): T54 up
- ENSA (endosulfine alpha): S83 up
- ERC1 (ELKS/RAB6-interacting/CAST family member 1): S21 up
- FRMD4A (FERM domain containing 4A): S694 up
- GFPT1 (glutamine--fructose-6-phosphate transaminase 1): S261 up
- H1-10 (H1.10 linker histone): S2 up
- HERC4 (HECT and RLD domain containing E3 ubiquitin protein ligase 4): S830 up
- HMGN5 (high mobility group nucleosome binding domain 5): T31 up
- HNRNPK (heterogeneous nuclear ribonucleoprotein K): S284 up
- HSF1 (heat shock transcription factor 1): S363 up
- HUWE1 (HECT, UBA and WWE domain containing E3 ubiquitin protein ligase 1): S3757 up; S3555 up
- ILF3 (interleukin enhancer binding factor 3): S382 up
- INF2 (inverted formin 2): S359 up
- INPP5F (inositol polyphosphate-5-phosphatase F): S123 up
- JPT2 (Jupiter microtubule associated homolog 2): S69 up
- KAT7 (lysine acetyltransferase 7): T88 up
- KTI12 (KTI12 chromatin associated homolog): S200 up
- LIMCH1 (LIM and calponin homology domains 1): S231 up
- LMNA (lamin A/C): S404 up
- LMNB1 (lamin B1): T20 up
- MCM3 (minichromosome maintenance complex component 3): S728 up
- MCM6 (minichromosome maintenance complex component 6): S13 up
- MISP (mitotic spindle positioning): S543 up
- MLF2 (myeloid leukemia factor 2): S238 up
- NCOA5 (nuclear receptor coactivator 5): S126 up
- NPM1 (nucleophosmin 1): S254 up
- NUCLEOLIN (nucleolin multifunctional protein): S67 up; T121 up
- NUMA1 (nuclear mitotic apparatus protein 1): S1225 up
- PABIR2 (PABIR family member 2): S50 up
- PGAM1 (phosphoglycerate mutase 1): S14 up
- PHLDB1 (pleckstrin homology like domain family B member 1): S563 up
- ROCK2 (Rho associated coiled-coil containing protein kinase 2): S1361 up
- RPLP1 (ribosomal protein lateral stalk subunit P1): S104 up
- RPRD1B (regulation of nuclear pre-mRNA domain containing 1B): S134 up
- RTKN (rhotekin): S106 up
- SALL2 (spalt like transcription factor 2): S684 up
- SEPTIN7 (septin 7): T426 up
- SF1 (splicing factor 1): S80 up; S82 up
- SF3B1 (splicing factor 3b subunit 1): T223 up
- SH3GL1 (SH3 domain containing GRB2 like 1, endophilin A2): S288 up
- SLAIN2 (SLAIN family member 2): S366 up
- SNW1 (SNW domain containing 1): S224 up
- SRRM2 (serine/arginine repetitive matrix 2): S295 up; S954 up; S876 up
- SRSF4 (serine and arginine rich splicing factor 4): S448 up
- TAGLN2 (transgelin 2): S163 up
- TBX2 (T-box transcription factor 2): S710 up
- TCOF1 (treacle ribosome biogenesis factor 1): S906 up
- TP53BP1 (tumor protein p53 binding protein 1): S1317 up
- TRA2A (transformer 2 alpha homolog): T202 up
- TRAFD1 (TRAF-type zinc finger domain containing 1): S470 up
- TRIM28 (tripartite motif containing 28): S473 up
- U2SURP (U2 snRNP associated SURP domain containing): S67 up
- VPS26B (VPS26 retromer complex component B): S304 up
- ZNF318 (zinc finger protein 318): S501 up
- ZNF638 (zinc finger protein 638): S510 up

Proteins with sites that go down (41):
- SMARCA4 (SWI/SNF related BAF chromatin remodeling complex subunit ATPase 4): S1417 down
- EIF3A (eukaryotic translation initiation factor 3 subunit A): S584 down
- RIPOR1 (RHO family interacting cell polarization regulator 1): S401 down
- NOL7 (nucleolar protein 7): S133 down
- PPP6R2 (protein phosphatase 6 regulatory subunit 2): S771 down
- NDRG1 (N-myc downstream regulated 1): S330 down
- TOP2B (DNA topoisomerase II beta): S1581 down
- BCAS3 (BCAS3 microtubule associated cell migration factor): S838 down
- ABCF1 (ATP binding cassette subfamily F member 1): S166 down
- DNTTIP2 (deoxynucleotidyltransferase terminal interacting protein 2): T61 down
- URI1 (URI1 prefoldin like chaperone): S372 down
- FLNA (filamin A): S2327 down
- RBMX (RNA binding motif protein X-linked): S284 down
- AFF1 (ALF transcription elongation factor 1): S588 down
- ADD1 (adducin 1): S465 down
- JMY (junction mediating and regulatory protein, p53 cofactor): S115 down
- PPFIA1 (PPFI scaffold protein A1): S666 down
- ARHGAP11A (Rho GTPase activating protein 11A): S285 down
- ALS2 (alsin Rho guanine nucleotide exchange factor ALS2): S466 down
- DPYSL3 (dihydropyrimidinase like 3): T509 down
- PRRC2A (proline rich coiled-coil 2A): S761 down
- ANKRD17 (ankyrin repeat domain 17): S1940 down
- BZW2 (basic leucine zipper and W2 domains 2): S412 down; S414 down
- PHB2 (prohibitin 2): S286 down
- CHCHD3 (coiled-coil-helix-coiled-coil-helix domain containing 3): S50 down
- MTFR1L (mitochondrial fission regulator 1 like): S238 down
- EHD2 (EH domain containing 2): S468 down
- CKAP4 (cytoskeleton associated protein 4): S17 down
- ACIN1 (apoptotic chromatin condensation inducer 1): S561 down
- LRRFIP2 (LRR binding FLII interacting protein 2): S328 down
- WIZ (WIZ zinc finger): S1134 down
- EIF4EBP1 (eukaryotic translation initiation factor 4E binding protein 1): S65 down
- TNIP1 (TNFAIP3 interacting protein 1): S266 down
- LARP1B (La ribonucleoprotein 1B): S60 down
- CTCF (CCCTC-binding factor): T518 down
- U2AF2 (U2 small nuclear RNA auxiliary factor 2): S2 down
- CCNL1 (cyclin L1): S374 down
- NPHP4 (nephrocystin 4): S142 down
- TBC1D4 (TBC1 domain family member 4): S341 down
- SENP6 (SUMO specific peptidase 6): S221 down
- MTCL1 (microtubule crosslinking factor 1): S1730 down

Proteins with sites that go both ways (5):
- CNOT12 (CCR4-NOT transcription complex subunit 12): S672 up; S1024 down; S498 down
- LARP1 (La ribonucleoprotein 1, translational regulator): T785 up; S774 up; S548 down
- MKI67 (marker of proliferation Ki-67): T401 up; S1207 down; S2588 down
- PLEC (plectin): S4386 up; S21 down
- PRP4K (pre-mRNA processing factor kinase PRP4K): S294 up; Y849 down
